# LJP006 MCF10A 3H-CGP-60474-10

Organism: Homo sapiens
Source: Enrichr library LINCS L1000 Chem Pert
Set type: genes differentially expressed after treatment with a drug or compound
Resource: https://clue.io/

Up-regulated or higher (68):
- HOMER2 (homer scaffold protein 2)
- TSPAN13 (tetraspanin 13)
- NTS (neurotensin)
- HPGD (15-hydroxyprostaglandin dehydrogenase)
- ISG15 (ISG15 ubiquitin like modifier)
- RPL31 (ribosomal protein L31)
- GNG10 (G protein subunit gamma 10)
- RBP1 (retinol binding protein 1)
- LRRC15 (leucine rich repeat containing 15)
- TFPI (tissue factor pathway inhibitor)
- PRKCB (protein kinase C beta)
- SLC26A2 (solute carrier family 26 member 2)
- TNFAIP6 (TNF alpha induced protein 6)
- ZNF91 (zinc finger protein 91)
- P4HA1 (prolyl 4-hydroxylase subunit alpha 1)
- WIF1 (Wnt inhibitory factor 1)
- IDH2 (isocitrate dehydrogenase (NADP(+)) 2)
- THY1 (Thy-1 cell surface antigen)
- IGFBP3 (insulin like growth factor binding protein 3)
- ITM2A (integral membrane protein 2A)
- HOXC6 (homeobox C6)
- DUSP22 (dual specificity phosphatase 22)
- TMEM45A (transmembrane protein 45A)
- COL3A1 (collagen type III alpha 1 chain)
- IFI6 (interferon alpha inducible protein 6)
- GULP1 (GULP PTB domain containing engulfment adaptor 1)
- BBLN (bublin coiled coil protein)
- QPCT (glutaminyl-peptide cyclotransferase)
- TOM1L1 (target of myb1 like 1 membrane trafficking protein)
- EIF1AY (eukaryotic translation initiation factor 1A Y-linked)
- CHI3L2 (chitinase 3 like 2)
- ME1 (malic enzyme 1)
- ABHD6 (abhydrolase domain containing 6, acylglycerol lipase)
- BEX1 (brain expressed X-linked 1)
- SORD (sorbitol dehydrogenase)
- SELENOW (selenoprotein W)
- PRAME (PRAME nuclear receptor transcriptional regulator)
- FABP4 (fatty acid binding protein 4)
- THBS2 (thrombospondin 2)
- TNNT1 (troponin T1, slow skeletal type)
- PYCARD (PYD and CARD domain containing)
- IFITM1 (interferon induced transmembrane protein 1)
- TUSC3 (tumor suppressor candidate 3)
- COL1A2 (collagen type I alpha 2 chain)
- FLOT1 (flotillin 1)
- VIM (vimentin)
- ACADVL (acyl-CoA dehydrogenase very long chain)
- ARPC1B (actin related protein 2/3 complex subunit 1B)
- COMP (cartilage oligomeric matrix protein)
- VAT1 (vesicle amine transport 1)
- PEG3 (paternally expressed 3)
- OSBPL9 (oxysterol binding protein like 9)
- ASPN (asporin)
- PPP1R2 (protein phosphatase 1 regulatory inhibitor subunit 2)
- ISYNA1 (inositol-3-phosphate synthase 1)
- TSPAN7 (tetraspanin 7)
- C1orf115 (chromosome 1 open reading frame 115)
- SDC2 (syndecan 2)
- MAB21L2 (mab-21 like 2)
- ZSCAN18 (zinc finger and SCAN domain containing 18)
- UCHL1 (ubiquitin C-terminal hydrolase L1)
- GPX3 (glutathione peroxidase 3)
- SLC1A1 (solute carrier family 1 member 1)
- OLFM1 (olfactomedin 1)
- EIF5A (eukaryotic translation initiation factor 5A)
- CEACAM1 (CEA cell adhesion molecule 1)
- FKBP1B (FKBP prolyl isomerase 1B)
- CDH1 (cadherin 1)

Down-regulated or lower (151):
ADH5 ADORA2B ADRB2 AHR AREG ARID4B ATF3 AURKA B4GALT5 BAG5 BHLHE40 BMP2 BTG1 BTG2 CAPN2 CCL5 CCN1 CCN2 CCNA2 CD24 CDC25A CDC42EP3 CDK5R1 CDKN1B CEBPB
CHERP CHIC2 CPE CRYBG1 CX3CR1 DDIT4 DKK1 DNAJB1 DUSP1 DUSP4 DUSP5 DUSP6 DYRK2 EGR1 EIF5 ENC1 EPHA2 ETS2 EXT1 F2RL1 F3 FHL2 FOSL1 FOXC1 FZD7
GDF15 GEM GEMIN4 GSPT2 GZMB HES1 HMGCS1 HOXA1 HOXA5 HSPA1A HSPA6 ID1 IER2 IER3 IER5 IFI16 JAG1 JCHAIN JUNB KCTD12 KLF6 KLHL9 KRT14 KRT15 KRT5
KRT6B KRT81 LDLR MAFF MARCKS MAT2A MCL1 MED17 MID1IP1 MTSS1 MUC4 MYBL1 MYC NET1 NFIL3 NFKBIA NKX3-1 NOP56 NOTCH2 NR4A2 NRIP1 NUP62 NXT1 PARP2 PDE4B
PDLIM5 PDP1 PDZK1IP1 PER2 PHLDA1 PHLDA2 POGK POLR1C PPP3CA PTGER4 RGS2 RHOB RIN2 RNF19B RPL37A RPP38 RRS1 S100A2 S100A6 SDC4 SERPINB2 SERPINE1 SERTAD2 SESN1 SGK1
SIK1 SNAI2 SOX9 SPOCK1 SPRY2 SRGN SUV39H1 TACSTD2 TASOR2 TBP TCF7L2 TGIF1 TIPARP TRIB3 TRIM29 TSC22D1 UTP25 VEZF1 WEE1 XBP1 YTHDF1 ZEB1 ZFAND5 ZFP36 ZFP36L1
ZFP36L2
